# BRD-U64521890_XMD16-144_A375_24_h_3.33_um

Organism: Homo sapiens
Source: Harmonizome dataset LINCS L1000 CMAP Signatures of Differentially Expressed Genes for Small Molecules
Set type: small molecule perturbation
Association: gene-small molecule associations by differential expression of gene following small molecule perturbation
Measurement: gene expression by L1000 assay

Increased expression (71):
- 1060P11.3
- ADRB2 (adrenoceptor beta 2)
- AFF1 (ALF transcription elongation factor 1)
- AHNAK2 (AHNAK nucleoprotein 2)
- ALDH2 (aldehyde dehydrogenase 2 family member)
- AREG (amphiregulin)
- ASS1 (argininosuccinate synthase 1)
- BBLN (bublin coiled coil protein)
- CCDC92 (coiled-coil domain containing 92)
- CCNF (cyclin F)
- CCNG2 (cyclin G2)
- CDKN1A (cyclin dependent kinase inhibitor 1A)
- CEMIP2 (cell migration inducing hyaluronidase 2)
- DDX17 (DEAD-box helicase 17)
- DSP (desmoplakin)
- DUSP14 (dual specificity phosphatase 14)
- DUSP5 (dual specificity phosphatase 5)
- DYRK3 (dual specificity tyrosine phosphorylation regulated kinase 3)
- FABP4 (fatty acid binding protein 4)
- FDXR (ferredoxin reductase)
- FOLR1 (folate receptor alpha)
- GDF15 (growth differentiation factor 15)
- GLS (glutaminase)
- GNA15 (G protein subunit alpha 15)
- GPNMB (glycoprotein nmb)
- GPX1 (glutathione peroxidase 1)
- H1-2 (H1.2 linker histone, cluster member)
- H2AC6 (H2A clustered histone 6)
- H2AC8 (H2A clustered histone 8)
- H2BC12 (H2B clustered histone 12)
- H2BC12L (H2B clustered histone 12 like)
- H2BC21 (H2B clustered histone 21)
- H2BC4 (H2B clustered histone 4)
- H2BC5 (H2B clustered histone 5)
- H2BC6 (H2B clustered histone 6)
- H2BC7 (H2B clustered histone 7)
- H2BC9 (H2B clustered histone 9)
- H3C10 (H3 clustered histone 10)
- H4C8 (H4 clustered histone 8)
- IFI6 (interferon alpha inducible protein 6)
- IL1RN (interleukin 1 receptor antagonist)
- ITGA6 (integrin subunit alpha 6)
- JCHAIN (joining chain of multimeric IgA and IgM)
- KANK1 (KN motif and ankyrin repeat domains 1)
- KDM5B (lysine demethylase 5B)
- KIF2C (kinesin family member 2C)
- KLHL21 (kelch like family member 21)
- KRCC1 (lysine rich coiled-coil 1)
- LGMN (legumain)
- NQO1 (NAD(P)H quinone dehydrogenase 1)
- PDCD4 (programmed cell death 4)
- PIK3C2B (phosphatidylinositol-4-phosphate 3-kinase catalytic subunit type 2 beta)
- PIK3R3 (phosphoinositide-3-kinase regulatory subunit 3)
- PIP5K1B (phosphatidylinositol-4-phosphate 5-kinase type 1 beta)
- PLCB4 (phospholipase C beta 4)
- PROM1 (prominin 1)
- RBKS (ribokinase)
- S100A8 (S100 calcium binding protein A8)
- SCGB2A2 (secretoglobin family 2A member 2)
- SERPINI1 (serpin family I member 1)
- SESN1 (sestrin 1)
- SGCB (sarcoglycan beta)
- SLC25A4 (solute carrier family 25 member 4)
- STXBP1 (syntaxin binding protein 1)
- TFF3 (trefoil factor 3)
- TGFBR3 (transforming growth factor beta receptor 3)
- TM7SF2 (transmembrane 7 superfamily member 2)
- TPD52L1 (TPD52 like 1)
- VAT1 (vesicle amine transport 1)
- VAV3 (vav guanine nucleotide exchange factor 3)
- ZFP36 (ZFP36 zinc finger CCCH-type)

Decreased expression (70):
- AEBP1 (AE binding protein 1)
- AFP (alpha fetoprotein)
- AHR (aryl hydrocarbon receptor)
- ANK3 (ankyrin 3)
- ARHGDIB (Rho GDP dissociation inhibitor beta)
- BGN (biglycan)
- C3 (complement C3)
- CCNA2 (cyclin A2)
- CD302 (CD302 molecule)
- CDC25A (cell division cycle 25A)
- CDC6 (cell division cycle 6)
- CHEK1 (checkpoint kinase 1)
- COL10A1 (collagen type X alpha 1 chain)
- COL1A1 (collagen type I alpha 1 chain)
- COL6A2 (collagen type VI alpha 2 chain)
- CP (ceruloplasmin)
- DCLK1 (doublecortin like kinase 1)
- DPYSL3 (dihydropyrimidinase like 3)
- ENPP2 (ectonucleotide pyrophosphatase/phosphodiesterase 2)
- EXOSC8 (exosome component 8)
- FKBP11 (FKBP prolyl isomerase 11)
- GALNT12 (polypeptide N-acetylgalactosaminyltransferase 12)
- GINS1 (GINS complex subunit 1)
- GINS2 (GINS complex subunit 2)
- GRIA2 (glutamate ionotropic receptor AMPA type subunit 2)
- GSAP (gamma-secretase activating protein)
- IFITM3 (interferon induced transmembrane protein 3)
- IGF2BP3 (insulin like growth factor 2 mRNA binding protein 3)
- IGFBP7 (insulin like growth factor binding protein 7)
- KCTD12 (potassium channel tetramerization domain containing 12)
- KRT17 (keratin 17)
- LEF1 (lymphoid enhancer binding factor 1)
- MCM10 (minichromosome maintenance 10 replication initiation factor)
- MCM2 (minichromosome maintenance complex component 2)
- MCM3 (minichromosome maintenance complex component 3)
- MCM5 (minichromosome maintenance complex component 5)
- MCM6 (minichromosome maintenance complex component 6)
- MCM7 (minichromosome maintenance complex component 7)
- MELK (maternal embryonic leucine zipper kinase)
- MOK (MOK protein kinase)
- MSLN (mesothelin)
- MT1M (metallothionein 1M)
- MUC16 (mucin 16, cell surface associated)
- MYBL2 (MYB proto-oncogene like 2)
- MYLK (myosin light chain kinase)
- PARP2 (poly(ADP-ribose) polymerase 2)
- PCOLCE (procollagen C-endopeptidase enhancer)
- POLE2 (DNA polymerase epsilon 2, accessory subunit)
- PRIM1 (DNA primase subunit 1)
- PSMB8 (proteasome 20S subunit beta 8)
- PYCR1 (pyrroline-5-carboxylate reductase 1)
- RAD51 (RAD51 recombinase)
- RAD51AP1 (RAD51 associated protein 1)
- RFC4 (replication factor C subunit 4)
- RPL10 (ribosomal protein L10)
- RTN1 (reticulon 1)
- S100A2 (S100 calcium binding protein A2)
- SERPINH1 (serpin family H member 1)
- SNRPB (small nuclear ribonucleoprotein polypeptides B and B1)
- SNX10 (sorting nexin 10)
- SORBS2 (sorbin and SH3 domain containing 2)
- SORBS3 (sorbin and SH3 domain containing 3)
- SPARC (secreted protein acidic and cysteine rich)
- SPINK1 (serine peptidase inhibitor Kazal type 1)
- TACSTD2 (tumor associated calcium signal transducer 2)
- TLR4 (toll like receptor 4)
- TMEM176A (transmembrane protein 176A)
- TMEM176B (transmembrane protein 176B)
- TRIP13 (thyroid hormone receptor interactor 13)
- VGLL1 (vestigial like family member 1)
